Organism: Homo sapiens
Source: Enrichr library LINCS L1000 Chem Pert
Set type: genes differentially expressed after treatment with a drug or compound
Resource: https://clue.io/

Up-regulated or higher (101):
COL1A1 CACYBP PTK2B RBM15B POLD4 BATF WIPI1 FAM13B FZD2 CRK CEP83 HEMK1 FBXL6 ARHGEF18 GNB5 NEU2 CRNN ATP7A ESS2 GLP2R GLRX SEC22B KCNJ5 CRISP3 PTPRF
ARHGAP26 LOC100505960 EDNRB FPGS DLGAP1 CBLL1 FOSL2 CCL25 CILP SNCA GMNN EMC7 RPL39L ARHGAP28 NRIP3 ABRAXAS2 TRIM13 GAP43 UBQLN2 GUCY1B1 CHRDL1 CDH3 CRYZ CCNL1 BTC
MNAT1 AKR1C2 ATP1A1 CDKN1C DHRS12 CLPX DNMT3L GRID2 PTGDR BABAM2 PRKAG2 HSD17B11 GPER1 DSG2 CIB2 ARMCX6 AP3S2 PHKB CPNE6 GDI2 EP400 CARMIL1 BTD PTBP2 C5
BCKDK ABR FICD DNAH3 CA12 BMP7 UTP14A CDK10 CDK2 NOTCH1 HIGD2A BCL10 HIGD1B ANK2 XK NUP93 ATP6V0A1 ADH5 EHD1 NOS3 BAX CROCC COPS7A IGHM GRWD1
RAB27A

Down-regulated or lower (75):
- HUS1 (HUS1 checkpoint clamp component)
- FGA (fibrinogen alpha chain)
- PPWD1 (peptidylprolyl isomerase domain and WD repeat containing 1)
- NRG1 (neuregulin 1)
- CARTPT (CART prepropeptide)
- ARHGAP25 (Rho GTPase activating protein 25)
- IFT122 (intraflagellar transport 122)
- DNAJC4 (DnaJ heat shock protein family (Hsp40) member C4)
- GCLC (glutamate-cysteine ligase catalytic subunit)
- LOX (lysyl oxidase)
- BAIAP2 (BAR/IMD domain containing adaptor protein 2)
- DPF2 (double PHD fingers 2)
- RPA1 (replication protein A1)
- AKAP9 (A-kinase anchoring protein 9)
- ABL1 (ABL proto-oncogene 1, non-receptor tyrosine kinase)
- RREB1 (ras responsive element binding protein 1)
- EID1 (EP300 interacting inhibitor of differentiation 1)
- IQGAP1 (IQ motif containing GTPase activating protein 1)
- NR0B1 (nuclear receptor subfamily 0 group B member 1)
- LINC01565 (long independently transcribed non-coding RNA 1565)
- ASGR2 (asialoglycoprotein receptor 2)
- AXIN1 (axin 1)
- AOX1 (aldehyde oxidase 1)
- IDS (iduronate 2-sulfatase)
- DDX19A (DEAD-box helicase 19A)
- SLC27A3 (solute carrier family 27 member 3)
- C6orf62 (chromosome 6 open reading frame 62)
- DNAJC22 (DnaJ heat shock protein family (Hsp40) member C22)
- NOX4 (NADPH oxidase 4)
- FAM120A (family with sequence similarity 120 member A)
- IGFALS (insulin like growth factor binding protein acid labile subunit)
- FAM234B (family with sequence similarity 234 member B)
- CASQ2 (calsequestrin 2)
- NR0B2 (nuclear receptor subfamily 0 group B member 2)
- BTBD7 (BTB domain containing 7)
- ANKRA2 (ankyrin repeat family A member 2)
- REEP4 (receptor accessory protein 4)
- NRXN2 (neurexin 2)
- HSPG2 (heparan sulfate proteoglycan 2)
- EHBP1 (EH domain binding protein 1)
- QTGAL (queuosine-tRNA galactosyltransferase)
- ITGB2 (integrin subunit beta 2)
- OR10J1 (olfactory receptor family 10 subfamily J member 1)
- ANK1 (ankyrin 1)
- RBMS1 (RNA binding motif single stranded interacting protein 1)
- KRT31 (keratin 31)
- ASPN (asporin)
- HLA-DMA (major histocompatibility complex, class II, DM alpha)
- NPEPL1 (aminopeptidase like 1)
- NPM3 (nucleophosmin/nucleoplasmin 3)
- OTOF (otoferlin)
- PHC1 (polyhomeotic homolog 1)
- PRPF18 (pre-mRNA processing factor 18)
- IL16 (interleukin 16)
- JMJD7 (jumonji domain containing 7)
- MFNG (MFNG O-fucosylpeptide 3-beta-N-acetylglucosaminyltransferase)
- CYP2A7P1 (cytochrome P450 family 2 subfamily A member 7 pseudogene 1)
- ARHGEF17 (Rho guanine nucleotide exchange factor 17)
- DNPH1 (2'-deoxynucleoside 5'-phosphate N-hydrolase 1)
- IDUA (alpha-L-iduronidase)
- ITIH4 (inter-alpha-trypsin inhibitor heavy chain 4)
- NPM1 (nucleophosmin 1)
- CA12 (carbonic anhydrase 12)
- ITSN1 (intersectin 1)
- L1CAM (L1 cell adhesion molecule)
- TBC1D1 (TBC1 domain family member 1)
- ANAPC5 (anaphase promoting complex subunit 5)
- DVL1 (dishevelled segment polarity protein 1)
- FAM149B1 (family with sequence similarity 149 member B1)
- PKLR (pyruvate kinase L/R)
- GAS2 (growth arrest specific 2)
- CTRB2 (chymotrypsinogen B2)
- ABCA5 (ATP binding cassette subfamily A member 5)
- SYNRG (synergin gamma)
- IDH3G (isocitrate dehydrogenase (NAD(+)) 3 non-catalytic subunit gamma)

Gene set: CPC006 OV7 6H-perhexiline maleate-10.0
